CRCGN014_HEPG2_3H:E23
Homo sapiens, Harmonizome dataset Carcinogenome Chemical Perturbation Carcinogenicity Signatures

hydrazobenzene 40.4 um perturbation at 3 h in HEPG2 (Carcinogenome)

Set type: small molecule perturbation
Association: gene-small molecule perturbation associations by differential expression of gene following small molecule perturbation
Measurement: gene expression by L1000 assay

Increased expression (30):
- ABCC5 (ATP binding cassette subfamily C member 5)
- PPARG (peroxisome proliferator activated receptor gamma)
- GPATCH8 (G-patch domain containing 8)
- MSRA (methionine sulfoxide reductase A)
- MYLK (myosin light chain kinase)
- CSK (C-terminal Src kinase)
- DENND2D (DENN domain containing 2D)
- AXIN1 (axin 1)
- RRS1 (regulator of ribosome synthesis 1)
- DIPK1A (divergent protein kinase domain 1A)
- GSTZ1 (glutathione S-transferase zeta 1)
- PIH1D1 (PIH1 domain containing 1)
- PPIC (peptidylprolyl isomerase C)
- SOCS2 (suppressor of cytokine signaling 2)
- RXYLT1 (ribitol xylosyltransferase 1)
- DYNC1I1 (dynein cytoplasmic 1 intermediate chain 1)
- MAP7 (microtubule associated protein 7)
- PIP4K2B (phosphatidylinositol-5-phosphate 4-kinase type 2 beta)
- TIAM1 (TIAM Rac1 associated GEF 1)
- TNIP1 (TNFAIP3 interacting protein 1)
- GNAI1 (G protein subunit alpha i1)
- CCDC85B (coiled-coil domain containing 85B)
- APBB2 (amyloid beta precursor protein binding family B member 2)
- MAPKAPK2 (MAPK activated protein kinase 2)
- PSMB3 (proteasome 20S subunit beta 3)
- MRPS31 (mitochondrial ribosomal protein S31)
- NIT1 (nitrilase 1)
- STON1 (stonin 1)
- ANXA2 (annexin A2)
- DUOX2 (dual oxidase 2)

Decreased expression (26):
LDHD, MAPK13, PCNA, TARBP1, NFKBIA, HSD17B11, ZNF586, EIF5, CCNB2, CD58, TCTN1, OXA1L, NVL, UBE3C, EGF, PROS1, PRPF4, PEG10, AZGP1, SNX11, SMC4, APOBEC3C, TMEM168, RFWD3, BIRC2,
DNASE2B
